Gene set: GSE239844 4 V 9 CRIZOTINIB HUMAN
Species: Homo sapiens
Database: Enrichr library RummaGEO DrugPerturbations 2025
Study: GSE239844
Set type: genes differentially expressed after treatment with a drug or compound
Resource: https://rummageo.com/

Up-regulated or higher (1575):
A4GALT, AACS, ABAT, ABCA3, ABCA4, ABCB4, ABCC6, ABHD11, ABHD4, ABTB1, ACAA2, ACAD10, ACAD8, ACADS, ACADSB, ACBD4, ACE, ACLY, ACOT1, ACOXL, ACP5, ACSF2, ACSL3, ACSL5, ACSM3,
ACSS1, ACSS3, ACTA2, ACVR1B, ADAMTSL5, ADAP1, ADCK2, ADCY1, ADGRA2, ADGRB2, ADGRD1, ADGRF5, ADGRG2, ADGRL3, ADPRH, AFAP1, AFDN, AGER, AGPAT2, AHCYL2, AHNAK2, AHR, AJUBA, AKAP5, AKR1A1,
AKR1B1, ALCAM, ALDH1L2, ALDH2, ALDH3A2, ALDH5A1, ALOX12B, ALOX15, ALPK3, AMACR, AMIGO2, AMN, AMOT, AMT, AMZ2, ANGPTL2, ANKH, ANKIB1, ANKRA2, ANKRD29, ANKRD34B, ANKRD6, ANKRD65, ANO5, AOC1,
AP2A2, AP2B1, AP4S1, AP5Z1, APCDD1, APEX1, APLP1, APLP2, APOBEC3G, APOBEC3H, APOH, AQP2, AQP3, AQP5, ARAP1, ARF5, ARF6, ARFGEF1, ARFGEF2, ARHGAP20, ARHGAP23, ARHGAP35, ARHGAP42, ARHGAP44, ARHGAP9,
ARHGEF12, ARHGEF17, ARHGEF19, ARHGEF25, ARHGEF38, ARHGEF40, ARMC7, ARRB1, ARRB2, ARSD, ARSL, ARVCF, AS3MT, ASAH1, ASAP3, ASIC1, ASPH, ASPSCR1, ASRGL1, ATG14, ATOH8, ATOSA, ATP10A, ATP11A, ATP13A4,
ATP1A3, ATP2A2, ATP6V0E2, ATP8B2, ATP9A, ATP9B, ATPSCKMT, ATXN7L3, AVL9, AVPR1B, AZGP1, AZIN1, B3GNT6, B3GNT7, B3GNT8, B4GALNT3, BAIAP3, BANK1, BBC3, BBS2, BCAM, BCAS4, BCL11B, BCL7A, BCO1,
BECN1, BEND7, BLTP2, BLTP3A, BLVRA, BMF, BMP8B, BNIP3L, BNIPL, BOK, BRD9, BRME1, BTC, BTG2, C14orf119, C16orf89, C17orf107, C1GALT1, C1QTNF5, C9orf152, CA13, CABYR, CACNA1H, CACNB1, CACNG4,
CADM4, CALCOCO2, CALD1, CAMK2G, CAND2, CAPN8, CAPZA2, CASC3, CASD1, CASTOR2, CBFA2T3, CCDC127, CCDC170, CCDC187, CCDC6, CCDC71L, CCDC8, CCDC85A, CCND2, CCNG1, CCPG1, CCZ1B, CD109, CD200, CD22,
CD2AP, CD302, CD46, CD47, CD55, CD7, CD70, CD81, CDC42EP5, CDC50B, CDCA7L, CDH12, CDH15, CDH24, CDHR1, CDIPT, CDK2AP1, CDKL2, CDR2L, CDS2, CEACAM1, CEACAM21, CEACAM4, CEACAM5, CEACAM6,
CEACAM7, CELF5, CELSR1, CELSR2, CEMIP2, CEP70, CEP72, CERKL, CERS4, CFAP46, CFAP92, CFL2, CFLAR, CGRRF1, CHADL, CHCT1, CHD3, CHDH, CHMP4B, CHST6, CHURC1, CHURC1-FNTB, CIMAP3, CKB, CLDN1,
CLDN12, CLDN23, CLDN3, CLDN4, CLEC11A, CLEC20A, CLIC2, CLIC6, CLIP2, CLPTM1L, CLTRN, CMBL, CMYA5, CNDP2, CNNM4, CNOT8, CNTD1, CNTNAP1, COA3, COASY, COBL, COG5, COL14A1, COL17A1, COL1A1,
COL1A2, COL4A4, COL8A1, COL9A3, COPG2, COPZ2, CPEB1, CPLANE1, CPLX1, CPM, CPVL, CR2, CREB3L2, CREBL2, CRISP2, CRLS1, CRYZ, CST2, CTDSP2, CTSB, CTSC, CTSH, CTSV, CUEDC1, CUX1,
CXCL16, CXCL17, CYB561, CYB5A, CYB5R3, CYBRD1, CYFIP2, CYGB, CYP24A1, CYP27A1, CYP2B6, CYP2S1, CYP51A1, CYRIA, CYSTM1, CYTH3, DAAM2, DAB2IP, DBNDD1, DBNDD2, DCAF11, DCAF12, DCAKD, DCTN1, DCXR,
DDAH1, DDAH2, DDHD1, DDIT4L, DDO, DDR1, DDR2, DDX3Y, DEGS2, DENND10, DENND11, DENND3, DENND5A, DEPTOR, DEUP1, DGAT1, DGAT2, DGCR2, DGCR6L, DGLUCY, DHRS12, DHRS4, DHRS4L2, DHRS7, DHRSX,
DHX40, DIPK1B, DKK3, DLC1, DLL4, DLX4, DMAC2L, DMTN, DNAAF11, DNAAF2, DNAAF3, DNAJC12, DNAJC21, DNAJC22, DNALI1, DNMT3A, DNPEP, DOC2A, DOC2B, DOCK3, DOCK9, DOK4, DOK7, DORIP1, DPP4,
DPY19L1, DPYSL2, DRAM1, DRC11, DSCAML1, DSPP, DTD2, DTX4, DUOX1, DUOX2, DUOXA2, DUSP3, DUSP7, DVL2, EAPP, EBAG9, EBF4, ECH1, ECHDC3, EDA2R, EDEM1, EFCC1, EFEMP1, EFEMP2, EFNA1,
EFR3B, EFS, EGF, EGFL7, EGFR, EGLN2, EIF1AY, EIF2AK1, ELOVL7, EMB, EMC10, EMP2, ENDOD1, ENTPD5, EPB41L4A, EPB41L5, EPDR1, EPHA10, EPHB3, EPHX1, EPPK1, ERBB2, ERBB3, ERBIN, EREG,
ERICH2, ERICH5, ERLEC1, ERMAP, ERN2, ERO1B, ERV3-1, ESAM, ESPNL, ESR1, ESYT2, ESYT3, ETNK2, EVC2, EVL, EVPLL, EVX1, EXOC3, EXOC7, F8A2, F8A3, FADS2, FAHD2A, FAHD2B, FAM117A,
FAM117B, FAM120A, FAM120AOS, FAM149A, FAM171A2, FAM174B, FAM177A1, FAM184A, FAM20A, FAM220A, FAM221A, FAM3B, FAM8A1, FARP1, FASTKD3, FAXC, FAXDC2, FBLIM1, FBN1, FBP1, FBXL20, FBXL3, FBXL7, FBXO25, FBXO27,
FBXO33, FBXO34, FBXO4, FBXO6, FBXW4, FCGBP, FCGRT, FDFT1, FDXR, FERMT2, FES, FGD1, FGF13, FGFR3, FKBP10, FKBP3, FKBP9, FLOT2, FLRT3, FLVCR2, FMNL2, FMOD, FN1, FN3K, FNDC4,
FNDC5, FNIP2, FOLR2, FOXA1, FOXJ1, FOXK1, FOXP2, FOXQ1, FOXRED2, FSTL1, FSTL4, FUT8, FXYD2, FYN, FZD2, FZD5, FZD6, FZD9, GAA, GAB2, GALNT1, GALNT10, GALNT11, GALNT6, GAMT,
GARIN5A, GAS2L2, GATAD1, GCAT, GCG, GCLC, GCNT3, GDAP1, GDE1, GDF15, GDF7, GDNF, GDPD1, GET4, GGCX, GGT6, GGTLC1, GHDC, GIT1, GJB1, GJD3, GK, GLB1L2, GLCCI1, GLRB,
GLS2, GLUL, GMFB, GMPR2, GNA12, GNA14, GNAL, GNB4, GNG7, GNPNAT1, GOLGA3, GOLGA7B, GOLM1, GOLPH3, GOSR1, GPC4, GPC5, GPD1L, GPLD1, GPR12, GPR143, GPR153, GPR156, GPR160, GPR20,
GPX7, GRAMD1A, GRAMD2A, GRAMD4, GRB10, GRB7, GRHL1, GRHL2, GRIN3B, GSDMD, GSR, GSTP1, GSTT1, GTF2I, GUCD1, GUCY1A1, H2AC11, H2AC25, H2AZ2, H3C7, HAAO, HABP2, HACD3, HACD4, HAS3,
HAUS4, HBP1, HDAC5, HECW2, HHIPL2, HIBADH, HID1, HIP1, HIP1R, HIPK3, HLA-DRB3, HLF, HMBOX1, HMGCS1, HNF1B, HNRNPC, HOMER2, HOPX, HPGD, HPN, HRCT1, HS1BP3, HS6ST2, HSD17B6, HSD3B7,
HTR3A, HVCN1, HYCC1, ICA1, ICAM2, ICAM4, ICAM5, ICE1, IFNGR1, IFNGR2, IFT57, IFT80, IGFBP1, IGFBP4, IGFBPL1, IGFL1, IKBKB, IKZF3, IL20RA, IL20RB, IL31RA, IL36RN, IL37, ILDR1, IMPA2,
IMPDH1, INAVA, INPP5D, INSR, IQCE, IRF2BP2, IRX2, ISCU, ISYNA1, ITGA9, ITM2C, ITPKA, JCAD, JKAMP, JPH1, JUP, KAT2A, KAT8, KBTBD11, KBTBD6, KCNA3, KCNC3, KCNH2, KCNIP3, KCNJ11,
KCNJ15, KCNJ8, KCNK5, KCNN2, KCNQ1, KCNQ3, KCNS3, KCTD12, KCTD14, KCTD7, KHDRBS3, KHNYN, KIAA0753, KIAA0930, KIAA1217, KIF13B, KIFC2, KLC4, KLHDC1, KLHDC2, KLHL24, KLHL7, KLK1, KLK10, KLK11,
KLRG2, KNDC1, KPNA7, KRABD2, KREMEN1, KRIT1, KRT20, KRT23, KRTCAP3, KTN1, L2HGDH, LAMP1, LAPTM4B, LARGE2, LDAF1, LDHB, LFNG, LGALS3, LGALSL, LGMN, LGR4, LGR6, LHPP, LHX9, LIFR,
LIMCH1, LIPH, LLGL1, LLGL2, LMBR1, LMBRD2, LMO3, LMO7, LMTK2, LONRF1, LONRF2, LPAR5, LPCAT1, LPIN2, LRATD2, LRCH2, LRG1, LRIG1, LRP10, LRP12, LRP3, LRP6, LRRC3, LRRC36, LRRC61,
LRRCC1, LRRK2, LRRN4, LTA4H, LTBP3, LTBP4, LTK, LY6D, LY75-CD302, LYNX1, LYNX1-SLURP2, LYPD5, LYRM9, LZTS3, MAB21L4, MAD1L1, MAF1, MAG, MAL2, MALRD1, MAN1A1, MAOA, MAP2K4, MAP4K2, MAP4K5,
MAP6, MAPK12, MAPK1IP1L, MAPT, MARCHF2, MARCHF6, MARCHF9, MARCKSL1, MAT1A, MATN2, MAX, MBD4, MBIP, MBNL2, MCCC1, MCF2L, MCOLN2, MDM2, MEGF6, MEGF9, MELTF, MERTK, METRNL, METTL27, MFSD6,
MFSD6L, MGAT5, MGLL, MGST1, MIF4GD, MINDY4, MIS18BP1, MLEC, MLLT6, MLPH, MLXIPL, MMAB, MMP12, MMP28, MOGAT2, MOSPD3, MPP7, MPZL2, MRPL45, MRPS30, MSI2, MSL1, MSLN, MT1M, MTARC2,
MTCL3, MTDH, MTERF4, MTHFD1, MTMR12, MTMR3, MTRR, MTURN, MTUS1, MUC15, MUC3B, MVB12B, MXD4, MXRA7, MYB, MYBPHL, MYH10, MYH14, MYLK, MYO10, MYO1E, MYO1G, MYO5B, MYO5C, MYO7A,
MYOZ1, MYRF, NADK2, NAGLU, NAGS, NAIP, NALF1, NAMPT, NANOS3, NAPRT, NAPSA, NATD1, NBR1, NCAPG, NCF4, NCOA1, NCOA2, NCOR2, NDRG2, NEBL, NECTIN1, NEK8, NELL2, NEMF, NES,
NF1, NFATC1, NFATC4, NFE2L3, NIN, NINJ1, NINJ2, NINL, NIPAL4, NIPBL, NIPSNAP2, NLGN4Y, NLK, NLRP2, NME4, NMU, NNT, NOTCH3, NOXA1, NOXO1, NPEPL1, NPNT, NPPC, NPY1R, NR1H2,
NR2E1, NRBP2, NRG1, NRK, NRP2, NSUN2, NSUN7, NT5C3B, NUAK2, NUDT14, NUDT16L1, NUDT17, NUP58, NUPR1, NXN, NYNRIN, OAT, OBSL1, OCLN, OGFOD3, OLFM1, ONECUT1, OPLAH, OPRL1, ORAI2,
ORMDL3, OSBP2, OSBPL5, OSMR, OTULINL, OXA1L, OXCT1, OXR1, P2RX4, P3H4, PACSIN3, PAG1, PAIP1, PALM, PALM3, PAPLN, PAPSS2, PARM1, PARP15, PATZ1, PAX5, PBX1, PCBD1, PCCA, PCDH18,
PCDH20, PCDHA11, PCDHAC1, PCDHB11, PCDHB16, PCDHB2, PCDHB3, PCDHB9, PCID2, PCK2, PCMTD1, PCMTD2, PCOLCE, PCP4L1, PCSK1N, PCSK4, PCYOX1, PDCD4, PDCD6, PDE4A, PDE7A, PDE9A, PDGFRL, PDK4, PDXK,
PDZD2, PEBP4, PEG10, PELI2, PERP, PEX12, PEX6, PFN2, PGAP3, PGAP4, PGBD5, PGGHG, PGR, PHETA2, PHF10, PHLDA3, PHLDB1, PHYH, PHYHD1, PHYKPL, PI4K2A, PIK3AP1, PIP4K2B, PIP4P1, PITPNM2,
PITPNM3, PKN1, PLA2G4E, PLAAT3, PLAAT4, PLBD1, PLCD1, PLCG1, PLD2, PLEKHA4, PLEKHB1, PLEKHG1, PLEKHG7, PLEKHO1, PLLP, PLPBP, PLPPR2, PLS3, PLTP, PLXNB1, PLXND1, PNMA2, PNMA3, PNMA6A, PNMA8A,
PNMA8B, PODXL, PODXL2, POF1B, POLDIP2, PON2, PON3, POU2AF3, PPFIBP2, PPM1A, PPM1H, PPM1M, PPP1R12B, PPP1R13B, PPP1R14C, PPP1R1B, PPP1R9A, PPP2R5A, PPP2R5C, PPP2R5E, PRDM16, PREPL, PRG2, PRKAA1, PRKAR2B,
PRKCH, PRKCZ, PRODH, PRR15L, PRR29, PRR36, PRRT1B, PRRX1, PRSS16, PRTFDC1, PRTG, PRTN3, PRUNE2, PRXL2A, PSG8, PSMA6, PSMC6, PSME1, PTCHD4, PTDSS2, PTGER2, PTK2, PTK7, PTPN13, PTPRE,
PTPRN2, PXDN, PXMP2, PXMP4, PXYLP1, PYCARD, PYCR1, PYROXD2, R3HDM4, RAB11FIP1, RAB11FIP3, RAB11FIP4, RAB15, RAB17, RAB27B, RAB2B, RAB34, RAB37, RAB38, RAB3D, RAB3IL1, RAB40B, RAB42, RAB43, RAB5B,
RAB5C, RAB6B, RAD21, RADIL, RAI14, RAI2, RALGAPA1, RAP1GAP, RAPGEF5, RAPGEFL1, RARRES2, RASGEF1A, RASL10B, RASSF3, RB1CC1, RBM23, RBPMS, RCC1L, RDH10, REEP6, REPIN1, RETREG1, RETREG3, RETSAT, RFNG,
RGCC, RGN, RGS17, RGS7BP, RHBDL1, RHOBTB2, RHOQ, RHOT1, RHOU, RICTOR, RILPL1, RIMOC1, RIMS3, RNASE1, RNASE4, RND2, RNF10, RNF13, RNF130, RNF135, RNF138, RNF141, RNF144A, RNF181, RNF19A,
RNF216, RNF225, RPL19, RPS4Y1, RPS6KA2, RPS6KA3, RPS6KA6, RPSA2, RRAD, RRAGD, RRM2B, RSBN1L, RSPO3, RTN4RL2, RTRAF, RUNDC3A, RUSF1, S100A4, S1PR3, SACK1H, SALL2, SAMD5, SAP30L, SARAF, SARDH,
SARM1, SAV1, SBK1, SBNO1, SC5D, SCAMP4, SCARB1, SCARB2, SCARF1, SCD5, SCGB3A1, SCGB3A2, SCIN, SCN9A, SCNN1G, SCRIB, SCRN1, SDC1, SDC2, SDF2, SDHA, SDR16C5, SEC14L6, SEC23A, SEC62,
SEL1L, SEL1L3, SELENOM, SELENON, SELENOP, SEMA3D, SEMA4A, SEMA4F, SEMA4G, SEMA6C, SEPTIN3, SERINC5, SERP2, SERPINB5, SERPINF2, SESN1, SESN3, SEZ6L2, SFTPA2, SFTPB, SFTPD, SGCE, SGK3, SGPL1, SGPP1,
SGPP2, SGSM1, SH3PXD2B, SH3TC1, SHANK2, SHARPIN, SHE, SHF, SHH, SHPK, SHROOM2, SIAE, SIGLEC15, SIM2, SIPA1L3, SLAIN1, SLC12A3, SLC12A7, SLC15A2, SLC17A9, SLC22A17, SLC22A31, SLC25A29, SLC25A39, SLC25A45,
SLC26A11, SLC26A5, SLC27A1, SLC27A2, SLC28A3, SLC29A3, SLC29A4, SLC2A10, SLC34A2, SLC35D2, SLC36A4, SLC38A4, SLC39A4, SLC39A8, SLC40A1, SLC43A1, SLC45A4, SLC46A1, SLC47A1, SLC48A1, SLC52A1, SLC5A7, SLC60A1, SLC66A3, SLC68A1,
SLC6A13, SLC6A3, SLC7A4, SLC9A3, SLC9D1, SLCO1B3, SLCO4C1, SLFN12, SLFN13, SLFNL1, SLTM, SMARCD3, SMARCE1, SMIM1, SMOX, SMTNL2, SNED1, SNTB1, SNX10, SNX13, SNX25, SNX29, SNX6, SOAT1, SOCS4,
SOD3, SORBS3, SORL1, SOS2, SOWAHB, SOX6, SPAM1, SPATA18, SPATA20, SPDEF, SPECC1L, SPEF2, SPIDR, SPIRE2, SPMAP2, SPNS2, SPPL3, SPRING1, SPTB, SPTBN2, SPTBN4, SPTSSA, SRCIN1, SRD5A3, SRI,
SRP54, SRSF12, SSPN, ST13, ST3GAL5, ST6GAL1, ST6GALNAC1, ST6GALNAC2, ST8SIA4, STARD10, STARD3, STAT3, STAT5B, STAU2, STEAP3, STEAP4, STK31, STK33, STOM, STRADB, STYX, SUB1, SUGCT, SULT1A2, SUOX,
SUSD2, SVIL, SYK, SYNE1, SYNGR3, SYNRG, SYPL1, SYT16, SYT17, SYT3, SYT7, SYTL2, TACC2, TACR1, TBC1D14, TBC1D3K, TBCD, TBL1Y, TBX1, TC2N, TCEA1, TCEA3, TCF7L1, TCF7L2, TCP11L2,
TDRD10, TDRP, TEAD2, TENT4A, TENT5C, TEP1, TGFB1I1, THEM6, THNSL2, THRA, THTPA, THYN1, TIMP2, TIMP3, TINF2, TLCD1, TLCD2, TLE2, TM6SF1, TM7SF2, TM7SF3, TM9SF2, TMBIM6, TMC6, TMED2,
TMED4, TMEM101, TMEM106B, TMEM120A, TMEM121, TMEM121B, TMEM125, TMEM139, TMEM150A, TMEM150C, TMEM170B, TMEM200B, TMEM220, TMEM237, TMEM248, TMEM260, TMEM38A, TMEM41B, TMEM45B, TMEM63B, TMEM64, TMEM94, TMEM97, TMLHE, TMPRSS2,
TMPRSS4, TMSB4Y, TMX1, TNFRSF10C, TNFRSF1B, TNFSF9, TNNI3, TNNT1, TNS1, TNXB, TOGARAM1, TOM1L1, TOX4, TP53, TP53I11, TP53INP1, TP73, TPGS2, TPPP, TRAPPC9, TRIM24, TRIM29, TRIM4, TRIM51, TRIM54,
TRIO, TRO, TSHZ1, TSPAN10, TSPAN12, TSPAN13, TSPAN14, TSPAN18, TSPAN3, TSPAN31, TSPAN6, TSPOAP1, TTC28, TTC33, TTC38, TTC6, TTYH3, TUB, TXNDC16, UBE2D4, UBFD1, UBL3, UBTD1, UCHL1, ULK1,
UMAD1, UNC119, UNC119B, UNC13B, UNK, USP11, USP22, USP30, USP39, USP42, USP43, USP44, USP9Y, UTY, VAMP8, VAPA, VAT1, VDAC2, VEPH1, VEZF1, VKORC1L1, VPS26B, VPS37D, VWA2, WASHC5,
WASL, WDHD1, WDR70, WDR91, WIPI2, WNK1, WNT3, WSB1, WTIP, WWC3, XBP1, XK, XKRX, XPR1, XRRA1, YPEL1, YPEL2, YPEL3, ZBTB1, ZBTB25, ZBTB35, ZBTB42, ZBTB44, ZBTB46, ZDHHC1,
ZDHHC11, ZDHHC16, ZDHHC4, ZFAND5, ZFP41, ZFP82, ZFY, ZGLP1, ZKSCAN2, ZMAT3, ZNF100, ZNF117, ZNF219, ZNF256, ZNF28, ZNF320, ZNF385A, ZNF385B, ZNF431, ZNF493, ZNF502, ZNF506, ZNF517, ZNF518A, ZNF528,
ZNF541, ZNF558, ZNF572, ZNF585B, ZNF622, ZNF626, ZNF630, ZNF655, ZNF664, ZNF680, ZNF696, ZNF704, ZNF711, ZNF727, ZNF736, ZNF737, ZNF816, ZNF83, ZNF853, ZNF879, ZNF883, ZNF888, ZNRF1, ZSCAN18, ZSCAN5B

Down-regulated or lower (921):
ABCE1, ABCF1, ABL2, ABLIM3, ACTN1, ADAM8, ADAMTS9, ADGRE5, AFAP1L1, AFG2A, AHCTF1, AHNAK, AIM2, AIMP1, AK2, AK4, AK8, AKAP12, ALG3, ALMS1, ANAPC2, ANKEF1, ANKRD17, ANP32A, ANTXR2,
ANXA10, ANXA3, ANXA5, AP4B1, APBB2, APOL2, ARHGAP11A, ARHGAP22, ARHGEF28, ARL10, ARL14, ARL4C, ARPC5L, ARSJ, ASAP2, ASB6, ASPM, ATAD3A, ATF6, ATG16L1, ATG7, ATP10D, ATP2B1, ATP6AP1, ATRIP,
AXL, B3GALT5, B3GAT3, B4GALNT4, B4GALT3, BASP1, BCAR1, BCAR3, BCCIP, BDNF, BICD1, BLM, BLZF1, BRCA2, BRCC3, BRD1, BRD2, BRK1, BSCL2, BTN2A1, BUB1B-PAK6, C1GALT1C1, C21orf91, C9orf78, CACYBP,
CADM1, CAMK2N1, CAMK4, CAMSAP2, CANX, CAP1, CAPZB, CARNMT1, CAV2, CBFB, CBR3, CBX5, CCDC50, CCDC85B, CCDC86, CCDC9B, CCL5, CCNA2, CCNB2, CCND3, CCNF, CCT3, CCT8, CD44, CDC20,
CDC25A, CDC42SE1, CDC7, CDCA5, CDCP1, CDH2, CDH4, CDK11B, CDK15, CDK5RAP2, CDK6, CDKN2A, CDR2, CDT1, CDYL2, CENPF, CENPI, CENPL, CENPN, CENPP, CEP135, CEP170, CFAP73, CHAF1A, CHAF1B,
CHML, CHST11, CHSY1, CHTF18, CIP2A, CIZ1, CKAP2L, CKS1B, CLCC1, CLIC1, CLOCK, CLSPN, CLTB, CMKLR2, CNRIP1, CNTLN, CNTN3, COA4, COCH, COL7A1, COLGALT1, COPA, COPS3, COPS7A, COQ4,
CORO1C, COTL1, CPA4, CPEB2, CPSF3, CRACDL, CREB3L4, CRIM1, CSDE1, CSE1L, CSF1R, CSRNP1, CSRP1, CTPS1, CUL4B, DAPP1, DARS2, DCBLD2, DCLRE1B, DCP2, DDX11, DDX39B, DDX41, DDX46, DDX56,
DDX60, DEDD, DENND4B, DEPDC1, DFFA, DGKG, DHX34, DHX38, DIAPH2, DKC1, DKK1, DLGAP3, DNAJC11, DNAJC24, DNAJC5, DNM1, DNM1L, DNTTIP2, DOK3, DOK6, DOLPP1, DONSON, DPH2, DPH3, DR1,
DRD1, DTL, DUSP12, DUSP5, DVL1, DYNLT3, DYRK1A, E2F4, E2F7, ECPAS, EDIL3, EEF1A1, EEF2KMT, EFHD2, EHBP1, EHD1, EIF2B3, EIF2S1, EIF2S3, EIF3M, ELF4, ELL2, ELOA, ELOVL1, ELOVL4,
ELOVL6, EMC1, EMD, ENC1, ENG, ENOX2, ENTR1, EOLA2, EOMES, EPB41L2, EPHA2, EPRS1, ERRFI1, ESF1, ETS1, ETS2, ETV5, EVA1A, EXO1, EXOSC2, EXOSC9, EXTL2, EYA2, EYA3, F3,
F8A1, FABP5, FAH, FAM156A, FAM20B, FAM219A, FAM50A, FANCA, FANCB, FANCD2, FARSB, FAT1, FBXL13, FBXO42, FBXO45, FBXW10B, FEN1, FER, FERMT1, FIGN, FIP1L1, FIRRM, FKBP14, FKBP15, FKBP1A,
FKTN, FLAD1, FLNA, FLRT2, FMNL3, FMR1, FOCAD, FOSL1, FOXP1, FRYL, FSCN1, FTSJ1, FUBP3, FXYD5, GABPB2, GABRE, GABRQ, GALNT5, GAPDH, GART, GATA6, GBE1, GDI1, GEN1, GFOD1,
GFOD2, GINS3, GJB3, GJD3, GLE1, GMPPB, GNAI3, GNG5, GNL2, GNL3L, GON4L, GPAT3, GPATCH11, GPATCH4, GPR176, GPSM1, GRIN2A, GRWD1, GSTCD, GTF3C4, GTPBP1, GXYLT2, H1-2, H1-4, H2AC19,
H2BC15, H2BC21, H3-7, H3C13, H4C15, HARS1, HAUS6, HAX1, HDGF, HERC3, HERC5, HLA-A, HLA-DRB4, HMGA1, HMGA2, HMGN5, HMGXB3, HMOX2, HNRNPR, HPCAL1, HPRT1, HRNR, HS3ST1, HS3ST3A1, HSD17B11,
HTATSF1, HYI, IDH3B, IDH3G, IER2, IER3, IFFO2, IFI44, IFIT2, IFRD2, IFT25, IKBKG, IL7R, ILDR2, INAFM2, ING3, INIP, INPP4B, INTS11, INTS13, INTS6L, INTU, IP6K1, IPPK, IRS1,
IRX3, IRX5, ISG15, ISG20, ISG20L2, ITGA5, ITGA6, ITGB3BP, ITPR3, IVNS1ABP, JAG1, JARID2, JMJD6, KARS1, KATNAL1, KCNH8, KCTD3, KCTD5, KCTD6, KDELR2, KDM4C, KHDC4, KIF14, KIF18B, KIF20B,
KIF2C, KIRREL1, KLC3, KLF4, KLHL15, KLHL20, KLHL4, KNL1, KNSTRN, KPNB1, KRTAP2-3, LAMB1, LAMB3, LAMC1, LAP3, LARP1, LARS1, LAS1L, LCMT2, LDLR, LDOC1, LEPROT, LETM1, LIN54, LINGO2,
LINS1, LMNA, LOX, LPCAT2, LRIF1, LRP8, LRPAP1, LRRC59, LUZP1, LYAR, MAML1, MAMLD1, MAP2K1, MAP4K4, MAP7D1, MAP7D3, MAPRE3, MARCKS, MARK3, MARS1, MBD1, MBNL3, MCL1, MCM10, MCM7,
MCM8, MDC1, MEAK7, MECOM, MED22, MED27, MELK, METRN, METTL13, MGA, MGME1, MICOS10-NBL1, MIGA2, MINAR1, MKKS, MKRN2, MLKL, MNMIP1, MOGAT1, MRPL20, MRPL24, MRPL37, MRPL9, MRPS2, MRRF,
MRTO4, MSANTD3, MSH6, MSL3, MSRB3, MSTO1, MT2A, MTA2, MTAP, MTX1, MXD1, MYBBP1A, MYBL1, MYSM1, NAA10, NAA15, NABP2, NAP1L5, NAV3, NBPF14, NBPF19, NBPF26, NCAPG, NDN, NDOR1,
NDUFS2, NDUFV3, NEK2, NELFB, NETO2, NFXL1, NIFK, NIPAL1, NKAP, NKRF, NLRP1, NME7, NOAZFP, NOC2L, NOL9, NOMO1, NOMO2, NOP14, NOP56, NOP58, NPM1, NR2F1, NRDC, NSD2, NT5E,
NTMT1, NUCKS1, NUDT19, NUDT2, NUF2, NUP153, NUP188, NUP205, NUP214, NUP93, OASL, OCRL, ODF2, OGFOD1, ORC6, OSTF1, OTUD4, OTUD7B, OXSR1, P3H1, PA2G4, PABIR2, PABPC4, PAICS, PAK1IP1,
PCNT, PDE4DIP, PDLIM7, PDPK1, PDS5B, PDZD8, PEA15, PEF1, PFKP, PGM2, PGP, PHF6, PHGDH, PHLDA1, PI4KB, PIEZO1, PIGA, PIGG, PIGK, PIP5K1A, PKM, PKMYT1, PKP2, PLAA, PLAGL1,
PLAUR, PLD5, PLEC, PLEKHF1, PLK3, PLK4, PLOD3, PLP2, PLPP4, PLXDC2, PLXNA4, PMPCA, PMS1, POGZ, POLA1, POLA2, POLE3, POLR1B, POLR1E, POLR3C, POLR3F, POPDC3, PORCN, PPARGC1B, PPIH,
PPP1R15B, PPP1R18, PPP2R1B, PPP3R1, PPP6R1, PRC1, PRCC, PRDM8, PRDX5, PRELID1, PRKAB2, PRMT6, PRNP, PRPF3, PRPF38A, PRPF38B, PRPF4, PRRC2A, PRRC2B, PRRC2C, PRSS21, PSMA4, PSMB2, PSMB4, PSMB8,
PSMD4, PSMD6, PSMG1, PTGER4, PTGES2, PTGR1, PTP4A2, PTPN18, PTPRA, PTTG1, PUM3, PUS7L, PUSL1, PWP2, PXDN, PXK, PYGO2, QDPR, R3HDM1, RAB11FIP5, RAB33B, RAB35, RACK1, RAD18, RAD23B,
RAD54L2, RAI1, RANBP6, RANGAP1, RAP1GDS1, RAP2C, RAPGEF1, RASAL2, RBL1, RBM15, RBMX, RC3H2, RCC2, RCL1, REXO4, RFLNB, RFWD3, RGMB, RGPD1, RHOC, RIC1, RIC8B, RIMS2, RIPOR1, RNASEH2A,
RNF113A, RNF115, RNF212, RNF25, ROBO1, RORA, RPAP2, RPL39L, RPL4, RPL6, RPL9, RPP14, RPS6, RPS6KA4, RPS6KC1, RRAGA, RRBP1, RRM2, RRP36, RSAD2, RTL8A, RTL8B, RTL8C, RTTN, RUSC1,
RUSC2, RYBP, S100A10, S100A11, S100A2, SACS, SASS6, SCAMP3, SCFD2, SCLT1, SDCBP, SEC13, SEC14L3, SEMA7A, SERBP1, SERPINB6, SERPINE1, SERTAD2, SET, SETBP1, SETD5, SETDB1, SETX, SF3A3, SF3B4,
SFXN1, SGO1, SH3BP4, SH3BP5L, SH3D19, SH3KBP1, SHC1, SHCBP1, SHOC1, SHQ1, SIGMAR1, SIRPA, SIX1, SIX2, SLAIN2, SLC10A3, SLC1A3, SLC25A14, SLC25A15, SLC25A24, SLC25A5, SLC35A4, SLC75A1, SLC7A11, SLITRK2,
SLTM, SLX4, SMAD3, SMAP1, SMARCA2, SMU1, SNAI2, SNAPC4, SNRNP40, SNRPN, SNTB2, SNX27, SNX7, SOX9, SPDL1, SPIN3, SPIN4, SPOCD1, SPOCK1, SPOUT1, SPRYD3, SPTAN1, SRGAP1, SRGAP2B, SRGAP2C,
SRP72, SSBP3, SSR2, ST6GALNAC5, STAMBPL1, STC2, STEEP1, STIM2, STK10, STK26, STK35, STK4, STOML2, STT3A, SULT2B1, SURF2, SURF6, SUV39H1, SYNCRIP, SYNE3, SYNGAP1, SYNM, SZRD1, TAC4, TACC3,
TAGLN2, TANK, TAS1R3, TATDN2, TBC1D13, TBL3, TBX3, TCERG1, TCF19, TCOF1, TDP1, TDP2, TELO2, TENM3, TENT5A, TESK1, TET2, TFAP2A, TGFB2, TGFBI, THBS1, THOC2, TICAM1, TICRR, TIMP1,
TIPRL, TLCD3A, TMCO1, TMEM200A, TMEM201, TMEM40, TMEM47, TMEM65, TNFAIP8L2-SCNM1, TNFRSF12A, TNNC1, TOR1A, TOR1B, TPBG, TPM3, TPM4, TRAF1, TRIM16, TRIM25, TRIM26, TRMT10B, TRMT6, TSC1, TTC13, TTF1,
TTK, TUBB, TUBB4B, TUBGCP4, TWIST1, TWIST2, UACA, UAP1, UBA6, UBALD2, UBAP2L, UBE2A, UBE2D2, UBE2E3, UBE2Q1, UBL4A, UBN1, UBXN11, UCHL5, UCK2, UFC1, UIMC1, UPF3B, URB2, USF1,
USP1, USP15, USP32, UTP11, UTP14A, UTP15, VARS1, VASP, VAT1L, VCP, VDAC1, VEGFC, VLDLR, VPS72, WDFY1, WDR1, WDR54, WDR62, WDR75, WDR77, WNT5B, WNT9A, WSB2, WWTR1, XIAP,
XPNPEP1, XYLT1, YBX1, YY1AP1, ZBTB38, ZC3H11A, ZC3H18, ZDHHC12, ZFHX4, ZFP36L1, ZFP91, ZGRF1, ZNF142, ZNF185, ZNF276, ZNF367, ZNF598, ZNF703, ZNF75A, ZNF81, ZWILCH
